CPC006 A375 24H-uk 356618-10.0
Homo sapiens, Enrichr library LINCS L1000 Chem Pert

Set type: genes differentially expressed after treatment with a drug or compound
Resource: https://clue.io/

Up-regulated or higher (52):
CCL25, PRY, CYP2J2, PLS1, ASRGL1, CD40, SLC27A3, KHDRBS3, ARID5A, KAT7, ARHGAP33, GRID2, NABP1, DYNC2LI1, MISP, FCAR, IGHM, ATXN7L1, CDHR1, C11ORF48, CEP97, NPBWR2, DAPK1, AMACR, SNCA,
DTNA, DNAH9, PTMA, CCDC144A, GPD2, CROCC, HAVCR1, SYNGR3, C2CD5, SMC1A, MAIP1, CCND1, FUT1, CEP76, DTL, NR2F6, JUN, CYP2R1, APOE, MNAT1, GAPDH, CD47, HLA-DRA, DBH, ERLIN1,
ADAM10, PTK2B

Down-regulated or lower (28):
- ITGB3BP (integrin subunit beta 3 binding protein)
- BCAT1 (branched chain amino acid transaminase 1)
- SNTB2 (syntrophin beta 2)
- DPT (dermatopontin)
- DNAJC9 (DnaJ heat shock protein family (Hsp40) member C9)
- ARL4C (ARF like GTPase 4C)
- HLA-DRA (major histocompatibility complex, class II, DR alpha)
- CDC42 (cell division cycle 42)
- KCNJ16 (potassium inwardly rectifying channel subfamily J member 16)
- CHMP3 (charged multivesicular body protein 3)
- GRN (granulin precursor)
- IRF5 (interferon regulatory factor 5)
- NOX1 (NADPH oxidase 1)
- CANX (calnexin)
- PPP1R12B (protein phosphatase 1 regulatory subunit 12B)
- ANXA11 (annexin A11)
- DNAI2 (dynein axonemal intermediate chain 2)
- BIRC3 (baculoviral IAP repeat containing 3)
- SEC61A2 (SEC61 translocon subunit alpha 2)
- DHRS2 (dehydrogenase/reductase 2)
- NEU2 (neuraminidase 2)
- ATP13A1 (ATPase 13A1)
- ADRB2 (adrenoceptor beta 2)
- TEAD3 (TEA domain transcription factor 3)
- BIRC2 (baculoviral IAP repeat containing 2)
- AHCYL2 (adenosylhomocysteinase like 2)
- PLD1 (phospholipase D1)
- ATF7IP (activating transcription factor 7 interacting protein)
